WNT1
Homo sapiens, Harmonizome dataset LINCS L1000 CMAP CRISPR Knockout Consensus Signatures

wingless-type MMTV integration site family, member 1. The WNT gene family consists of structurally related genes which encode secreted signaling proteins. These proteins have been implicated in oncogenesis and in several developmental processes, including regulation of cell fate and patterning during embryogenesis. This gene is a member of the WNT gene family. It is very conserved in evolution, and the protein encoded by this gene is known to be 98% identical to the mouse Wnt1 protein at the amino acid level. The studies in mouse indicate that the Wnt1 protein functions in the induction of the mesencephalon and cerebellum. This gene was originally considered as a candidate gene for Joubert syndrome, an autosomal recessive disorder with cerebellar hypoplasia as a leading feature. However, further studies suggested that the gene mutations might not have a significant role in Joubert syndrome. This gene is clustered with another family member, WNT10B, in the chromosome 12q13 region. [provided by RefSeq, Jul 2008] (NCBI Entrez Gene Database, 7471)

Link: https://ncbi.nlm.nih.gov/gene/7471
Set type: gene perturbation
Association: gene-gene associations by differential expression of gene A following perturbation of gene B
Measurement: gene expression by L1000 assay

Increased expression (250):
MAP7, TM9SF3, GNAS, KCNJ16, PROM1, TFF1, GAPDH, CPVL, DNAJC12, AKR7A2, CCNG1, SPINK2, RAD23B, CHN2, AGR2, PTGER4, PEG3, GATA6, KRT19, NKX2-2, PBX1, ALDH1A1, SLC16A4, SNAP25, TESC,
DKK1, LAMB1, PCSK1, ELK3, KCTD12, AKR7A3, SCG5, SHTN1, SAMD4A, AKT3, TIMM22, PTHLH, PTPRD, MS4A6A, TXNIP, RPS26, ABCB1, GSTM3, ATP5F1E, DEGS1, PNMA8A, RGS10, AMIGO2, PDGFC, NLGN4X,
DHTKD1, BASP1, VNN1, HOXC6, MAP3K5, ARHGEF3, SNX10, MBL2, NOTCH2NLA, GALNT7, NPM1, S100A10, IL6ST, TFPI2, ARHGAP29, LOC283683, AKAP7, CX3CR1, GREB1, CMTM6, VCAN, TBC1D12, ARPC3, QPCT, BEX1,
ASCL1, CCR7, PCSK1N, TMEM176B, F2R, EPCAM, BAD, SRPX, GLIPR1, MAP2K5, PHACTR2, SNHG32, VCL, RBM47, PLCL2, ZBTB38, SERPINB6, CNR1, HEBP2, EDN3, PFDN4, ATP8B4, RPS25, MGP, PAK1,
GALNT14, BRD2, GALNT11, PRNP, CITED1, CCR2, RPS27L, CPD, NPTX2, ARHGAP6, DNAJC6, NR2F2, ZBTB18, LMO2, SGPP1, SMARCA2, F13A1, EFHD1, MLF1, GUCY1A1, ADGRG6, NOL4, ATP5MG, JAM2, GTF2H2B,
NAP1L1, ENPP1, WASHC3, MYOF, MSLN, XIC, SLC25A6, ZDHHC11, KRT7, SPINK4, SYNGR3, SLC3A1, RARRES1, MRPS16, VAMP8, QDPR, EIF3I, FKBP10, CHGB, APOD, DTNA, AP2B1, ARL6IP5, MOG, RHOBTB1,
ASRGL1, BAZ2B, LMCD1, GPR183, NBPF10, TUBA1A, NLGN1, RBPMS, CNIH1, GRB14, TNFRSF10B, EPB41L3, TM4SF4, PDE10A, AMD1, RAMP1, RGS5, HNMT, GTF2H5, ABCG2, ZDHHC14, NALF1, C3orf52, RASSF2, CDH10,
HEXB, CASP10, PNMA1, PBLD, CLEC11A, KLF6, INSR, PDE8B, CLNS1A, ZBTB10, PPP3CA, CYBRD1, ADGRE1, PFDN5, ABAT, SFXN3, ZSCAN18, FLT3, SNRPG, PDLIM3, BLNK, ZMAT3, ADD3, CALD1, ATP1B2,
ULK2, ERLIN2, SGCG, LDHB, RIN2, GALNT3, NUDT11, RAB5A, HOMER1, PLAT, ADAM28, RNF130, PSMB4, ADAMTS1, MOBP, PDIA3, TCTN3, GASK1B, PLA2G2A, TSPYL1, NDUFAF3, MYL6B, GTPBP8, PABPC4, NDFIP1,
GRIA3, KLHL23, CD302, MTCL2, ECI2, ATP5MC2, ERMP1, HTR2B, DIRAS3, MGST3, EEF1A2, CAMK2N1, REG1A, OLIG2, CTSC, STON1, MATN2, CD4, PACSIN3, FYB1, PITPNC1, TNFSF4, LAT2, COX4I1, GYPC

Decreased expression (249):
DNMT3A, USP7, NFATC3, KRT14, CASP2, TMEM45A, S100A2, KRT17, CEACAM6, S100A9, SPINK5, KRT16, FABP4, AQP3, CSTA, CEACAM1, CNN3, KRT6A, KRT15, CD9, LY6D, MMP9, CHI3L1, KRT5, PPL,
SPRR1B, HPGD, IFI6, LYPD3, ANO10, IFI44L, CST6, SLPI, S100A12, SLC16A1, ADH1B, MX1, SERPINB5, HSPH1, POU2AF1, SPRR1A, KRT1, KDM5D, ELANE, ARG1, SDC1, CRISP3, LTF, ORM1, FGFR1,
CAV1, EIF1AY, COXFA4L2, CYP4B1, CD52, CALML5, MALL, EGR1, SCGB1D2, TRIM29, H2BC5, CYB5A, COCH, TPSAB1, CEACAM7, HNRNPL, PKP1, AHNAK2, DHCR24, PI3, ZNF395, IFI44, CALR, FBLN1, CPA3,
SCEL, IFITM1, C4BPA, EGR3, KLF5, TUBA4A, GJA1, NARF, JCHAIN, STC2, HK2, EFEMP1, AZU1, CLCA2, APOBEC3A, PTH2R, HLA-DQA1, CFD, ALOX5, IFITM2, ISG15, CRABP2, DNAJA3, LORICRIN, CRCT1,
EMP2, ZDHHC6, H1-0, SLC2A1, KRT6B, MDN1, TAGLN, TECR, IVL, TP63, S100A8, AKR1C2, SPRR2B, MT1X, FZD5, CAMP, G0S2, EMP1, AQP9, EIF5A, BGN, FABP5, PRPF3, MZB1, FGFBP1,
GAS2, SRD5A1, DEFA4, RPS4Y1, IFI30, FSCN1, DSC1, S100A7, DSG1, THBD, CALML3, DNAJB1, IL1RN, KRT2, CTSG, SFTPD, CCL4, NETO2, LCE2B, ADM, LTB, MDK, SERPING1, ITGA6, RAPSN,
C14orf132, PRTN3, FOXO1, CA2, COL6A3, MCM5, CD177, BTG3, RALB, SERPINB3, TUBB4B, NOTCH3, FZD10, MT1G, EPHX3, SH3BGRL3, TCL1A, AOPEP, MT1E, RARRES2, IFIH1, EIF2S3, ZNF185, CLCA4, GPI,
GPM6B, PAX5, SELENBP1, CCNB2, BSG, SIRT3, NPIPA1, CDK5RAP3, MMP13, MFAP2, ZNF750, GPNMB, MS4A1, TGFBI, HGS, PDE2A, CST7, DDX60, ACKR3, DSC2, CXCR4, HP, CLIC5, IFITM3, RGCC,
LCK, CDSN, FXYD3, PUF60, PLCXD1, CD19, SEC14L1, CD79A, IL36RN, OAS1, UXT, ID3, IFI27, PLBD1, CACNA2D2, SYBU, AIM2, NUTF2, FARSA, COL1A2, THY1, ALOX15B, FCGR3B, TUBB3, ENO2,
EPHX1, RAB38, GDPD3, MUC5B, DYSF, RHCG, WARS1, CRIP2, FGG, ITGAM, GABRE, EREG, AK1, AHCYL2, CDK14, ACTN4, PSAT1, ACOT7, PYGB, OASL, FMOD, SLURP1, MCOLN1, PRELP
